# CC-07-LB64_10uM

Organism: Homo sapiens
Source: Harmonizome dataset NIBR DRUG-seq U2OS MoA Box Gene Expression Profiles
Set type: drug perturbation
Association: gene-drug perturbation associations by differential expression of gene following drug perturbation
Measurement: gene expression by RNA-seq

Dose=10uM, 3-hydroxy-8,9,10,11-tetrahydrocyclohepta[c]chromen-6(7H)-one (Novartis, 5415867)

Increased expression (3):
- VAPA (VAMP associated protein A)
- RPL41 (ribosomal protein L41)
- TIMM8B (translocase of inner mitochondrial membrane 8 homolog B)

Link: https://pubchem.ncbi.nlm.nih.gov/compound/5415867
